Organism: Homo sapiens
Source: CM4AI KOLF21J CRISPRi Gene Perturbation Atlas, Harmonizome

Up-regulated genes (343):
CCDC152, PCBP1, PNLIPRP2, ALDOB, DAPL1, HTRA3, CLEC6A, KCNJ2, HECTD3, JUNB, FKBP7, KCNK9, PLA2G7, OPN1SW, TIGD3, CD5, SNX10, WFDC11, AGTR1, IPO7, KIF12, ACSS3, UFD1, SMPD3, FAM222A,
CDHR2, SCO2, KCTD8, CEP120, B9D2, FETUB, UROC1, C13orf46, NDUFA8, NECAB3, CDH22, S100B, GDNF, ITPRID1, APOA1, KLHL5, STOX1, GPR88, CPHXL, CRTAC1, OR2J2, TLR8, SYCE3, EPGN, ELAVL3,
DSG3, NTRK1, AVP, RPH3A, HMGXB3, GSG1, PRELP, HOGA1, MITF, C8orf74, HSD17B6, GFI1B, ZFYVE21, KLRK1, MST1R, PLN, TSPAN1, FLG2, COBLL1, ITGA6, RIC8A, TDRD9, COL17A1, MESD, CDCP2,
ZNF534, DNAJB13, LGSN, PRSS55, CPM, LRRC51, ANKRD33, TICAM1, KCNJ8, SIRPD, GPR183, PYY, H1-1, NBPF8, SPDYE6, CD180, ZMYND12, WNT4, PCP4L1, ZBTB16, DGAT2L6, OPRM1, FGF23, SPAG9, MAN2A2,
TMOD1, CXCR2, MPZL2, PLCXD3, EXOSC4, CD248, KISS1R, PNCK, SLC24A5, MOG, CD79B, SPMAP1, LONRF3, C16orf89, CST6, GAPDHS, DDC, SEZ6L, NPIPA9, CCR9, REEP1, ZNF490, RSPH4A, DNAJC5B, DNAH1,
SMIM17, BTG2, SERTAD4, TSLP, GLYAT, PCDHB12, GIP, PAX5, MARCOL, TDRD12, GLUD2, FOXI3, CFAP157, TAS2R31, GTF3C1, BHLHA15, DCXR, FZR1, B4GALNT1, DNAJB2, FAM78A, UQCRH, TSSK6, ATOH8, CIAO2A,
CARMIL3, ITGAM, KCNG2, AQP8, TMEM196, RGCC, LEMD2, KLHL27, CYTIP, GPR12, TNS3, DIO3, SH3TC2, SLC5A12, FGF9, FERMT3, TRAPPC1, AKAP14, SPDYE2B, SIRPA, PABPC1L2B, LPO, AQP4, MPPE1, PSD4,
RHOXF1, WNT7B, RNF214, MYT1L, DNAJB7, CHRNA4, RUMY1, LOC124903233, FAM181B, IL18, BMP1, TMEM184A, GOLGA6L9, DUSP15, TBC1D28, PLA2G5, TMEM253, NPBWR1, SLC4A3, CDKN2C, MAS1, GOLGA6A, BCAN, EPHX4, FSCN3,
MLEC, ADCK5, BTK, USH1G, GARIN2, NPR3, INTS11, DHX16, ANXA1, COTL1, ELAC2, CCT7, GPR171, RNF114, C11orf86, COMMD7, CSDE1, FAM53B, HCFC1R1, NANOS1, TMEM233, TTC6, UNC5B, SHOX, RAG1,
SMAD9, ZNF648, NOS1, LOC124902436, PCDHA1, PIGU, VPS33B, AQP6, HEPHL1, TNNI1, PNOC, PLPP4, EBI3, NTSR2, H2BC8, BCL11B, COLEC12, NACA2, HIC1, CABCOCO1, SLA, WDR81, RAB3IP, LRRC27, GABRG1,
FCGR2A, NUDT14, GNRH1, OCM2, NOSTRIN, PRG4, CD48, MYCBPAP, PCDHAC1, EDAR, CLDN18, RIIAD1, PIP4K2B, CD151, OAZ1, HES3, SDSL, CHMP2A, CNIH2, NEUROD4, UPK3BL2, MICALL2, IL23A, PKD1L3, KCNJ10,
CCDC60, MS4A4A, ITGB4, WDR5B, BPNT2, PCDHA11, NAA80, PRB2, STARD6, DEGS2, TMEM100, HELZ2, GNA15, FER1L6, PRR4, LOC124902694, COL20A1, NAT2, RASSF10, PDZD9, PTPRR, FAM237B, PPP1R3G, ABCB9, RRAGA,
ADM5, ELOVL4, CHMP4A, UBXN10, TPPP3, CDNF, ZSCAN10, WNT3A, TMPRSS4, TSNAXIP1, ZNF98, PRR35, CRLF2, HNF4A, SYCP2, WNK4, NPIPA8, TMC3, PXK, PAK4, C22orf31, TEX29, GP1BB, SCT, TRIM10,
MYEOV, CCNE1, CSNK2A3, ABCG4, SPACA7, FAM151B, CFAP61, TRPM2, EGFLAM, H4C6, ZNF41, PKD1L1, TEX38, LRRC15, SLC35H1, PRELID3B, CAPS, EFCAB5

Silenced gene: NTAQ1
